Set: Markers Of Gracile Nucleus In Myelencephalon PMID22996553
Species: Mus musculus
Database: Enrichr library HDSigDB Mouse 2021
Study: PMID:22996553
Set type: gene signatures collected for Huntington's disease research
Resource: https://www.hdinhd.org/

Genes (21):
Adora2b Ajuba Alx1 Cdkn2b Chrna2 Cnksr1 Fat4 Gcm2 Grk1 Kcnj16 Lhx2 Mpzl2 Npsr1 Samd3 Slc13a4 Smpx Tcf19 Tfcp2l1 Tnn Ttr Zic3
